Brucella suis (strain VTRS1)_mouse_J774.A1 macrophage cells_GDS4432_microbe:161
Mus musculus, Enrichr library Microbe Perturbations from GEO

Study: GDS4432
Set type: genes differentially expressed after infection
Resource: http://www.ncbi.nlm.nih.gov/geo/

Up-regulated or higher (315):
Magea14, 2500004C02Rik, 2810001G20Rik, 2900022B07Rik, 4930524B15Rik, Tmem269, 4931403G20Rik, 4932432N04Rik, 4933415A04Rik, 4933421D24Rik, Mirt1, 5830426K05Rik, 6430571L13Rik, 9430014F16Rik, A330001L22Rik, A530030E21Rik, A830010M09Rik, Abca12, Acacb, Acads, Acer2, Acot13, Adam33, Ahcy, AI316844,
Akr1c19, Aldh4a1, Anapc4, Ap4b1, Apba3, Arf2, Arl4a, Arrdc2, Asic5, Aspa, Atosb, AU015791, AU044856, Avil, B230219N05Rik, B4galt2, Bax, BB031773, BC031181, Bdkrb2, Bend6, Bex2, Zfp607b, C030040A22Rik, C130081A10Rik,
C1qtnf12, C330006P03Rik, C80360, Gm36723, Cavin3, Cbr2, Cbx4, Ccdc163, Ccdc32, Ccdc71, Ccnd1, Ccnd3, Ccrl2, Cct2, Cct6b, Cd160, Cd69, Cdk3, Cdkn1b, Cdkn1c, Cenpc1, Cert1, Chia1, Chrna5, Chrnb2,
Cibar1, Cidea, Cldn11, Clec4g, Clmn, Clxn, Col1a1, Cpb2, Cpt1b, Creg1, Creld1, Cryab, Cxcl3, Cyp21a1, Cyp24a1, D2Ertd112e, D4Ertd199e, D930002L09Rik, Daglb, Dcaf12l1, Dcpp1, Dctn1, Dcun1d2, Dera, Dhx32,
Dhx40, Dock4, Dysf, E130006N16RIK, Ccdc180, E330020D12Rik, Eef1a2, Eif2a, Eif2b5, Eif3c, Eif3h, Eif3j1, Elovl7, Eogt, Erbb4, Esrp1, Evc, Exoc6, Exosc4, Fance, Fau, Fgg, Fhl1, Flnb, Flot2,
Fnbp1, Frem1, Gimap6, Glud1, Gm10034, Gm10392, Gm10421, Gm10700, Gm14137, Iqschfp, Gm2381, GM3601, Zfp994, Gm7967, Gm8709, Gm9222, Gng4, Gpd1, Gpn3, Gpr12, H2-T13, H2-M9, Hao2, Herc2, Hgs,
Hmgb3, Hoxa2, Hoxc9, Ift54, Il2rg, Inpp5b, Irf7, Isca1, Isyna1, Kank2, Kat2a, Kcng1, Kcnj10, Kcnj14, Kcnk12, Kdelr2, Khdrbs3, Kndc1, Krtap4-16, Lamb1, Lcn11, Ldoc1, LOC101056011, Lsm1, Maged1,
Magoh, Map7d1, Med9, Meis2, Mgrn1, Mgst1, Micall1, Mpp3, Mrpl57, Mrps18b, Msh2, Msl3l2, Msmb, Mtm1, Mtmr2, Pwwp3a, Myb, Myot, Mzb1, Nags, Napsa, Nefm, Nek7, Nifk, Nr0b2,
Nr1h4, Nsun2, Nubp2, Prol1, P3h4, Pam, Pam16, Papln, Pbx1, Pcca, Pck1, Pde12, Phactr2, Pheta1, Phf1, Picalm, Pkm, Plpp1, Plpp5, Pnkp, Polr2m, Popdc2, Pprc1, Prdx1, Prelp,
Prl3b1, Prl3d1, Prl8a2, Prob1, Procr, Prpf38b, Prps1l1, Prps2, Psmc3ip, Psrc1, Pxdc1, Qpct, Qprt, Rabgef1, Rangap1, Rbpj, Rcvrn, Rdh10, Rdh16, Rhcg, Rhpn1, Rnase4, Rnaset2b, Rpia, Rpl35a,
Rps20, Sardh, Sart3, Scrn2, Serpinb6c, Serpinf2, Sftpd, Sfxn2, Sh3bgrl3, Ska2, Skic2, Slc12a6, Slc25a44, Slco1c1, Slfn8, Smpd2, Smurf1, Snrpd2, Sntb1, Snx15, Socs4, Spryd4, Srrt, Sst, Sstr3,
St8sia2, Stip1, Strap, Stx4a, Sult1b1, Supt5, Synpr, Tcl1b4, Tctn2, Tectb, Th, Tjp1, Tm2d3, Tmc1, Tmem14c, Tmem183a, Tmem234, Tmem63b, Tmem68, Tmsb15a, Tnfrsf23, Tnpo2, Tomm70a, Tra2b, Trmt112,
Tspyl1, Tuba1b, Tube1, Vdac2, Vkorc1, Vmn2r10, Vps51, Wnt5b, Wnt8b, Wwc2, Xpnpep2, Zcchc24, Zfp282, Zmat2, Zfp418

Down-regulated or lower (285):
Bcar3, St6gal1, Copb1, Naa60, 4930578I06Rik, Syt5, Cdc37, Hnmt, Tlnrd1, Gm12863, Sugct, Gm8801, Tal2, Kdelr1, Zfp469, Prph, Serpinb1a, Gm13238, Mid1ip1, Tspyl4, Them7, Rasa3, Klb, Tmem236, Ndufa9,
Zcchc10, Tagap1, Pask, 1810009N02Rik, Klrb1c, Pigyl, Rfx1, Uchl3, Adamts19, Arl8b, Rrp1, Srgn, Pik3r2, Rnase2b, E130107B13Rik, Mettl1, A130078K24Rik, Rasl11b, Bmpr2, 4930480K02Rik, Msh6, Hsd3b6, Pdia3, Rpl23a, Usp29,
Mlst8, Rps15a-ps6, Arhgap36, Rnpc3, Alpl, Slc37a1, Gipr, Smpdl3a, A130006I12Rik, Hvcn1, Yeats4, Amy2a4, Clnkos, Bpifb2, Rassf3, Med31, Ncln, Nap1l3, Gabarap, Mc2r, AU015536, Tifa, Rmdn3, C8a, 4933433M23Rik,
Ifna5, A230083N12Rik, Xylb, Tmem181a, Utp3, Dvl1, Chn1, Esyt2, Pym1, Zbtb40, 4930500H12Rik, Manea, Ube2e1, Ccdc80, Fgl1, Rdx, Tubgcp3, Irf5, Fzd10os, Lsm12, Ammecr1, Exoc3l2, Pitpnm2, 1700028E10Rik, Cdh11,
Hras, Gtf2f1, Mtif2, Ktn1, Rab1b, Tnfsf10, Mfsd6l, Armc10, Tmprss5, Abhd18, Parp2, Taco1os, Cap2, Lamb3, Gpr34, Adgra2, Hes7, Efcab12, 3110056J03Rik, Lamtor3, Clp1, Utp15, Ap1b1, Spock1, Adsl,
Gpr155, Ciao2a, Uap1, Trdv2-2, BB086117, Amn1, C4bp, Capn7, Strn4, Cpne1, Ykt6, 4930540E01Rik, 5430416B10Rik, Slc2a5, Svep1, Pfkfb3, Lzts3, Sdf2, Abhd11, Dazap2, Ddx55, Rbbp7, Pmel, Sec14l5, Apbb1,
Cdc6, A430005L14Rik, Zfp719, Mmaa, Osbpl1a, AW061096, Zfp428, Tmem147, Peg3, H2-Ea, Usp38, Arl6ip1, Tmsb4x, 3021401N23Rik, Pdyn, Clspn, Shq1, 9230112J17Rik, Rhbdd2, Brd2, Sec61g, Chchd2, Gm15122, Cic, Basp1,
Rimbp2, 5830448L01Rik, Ace, Elf2, C78568, Prkn, 4930556N09Rik, S100a7l2, Sap30l, Gtpbp3, Panx1, Lrrc42, Hnrnpa0, Zfp410, Tsen54, Dcdc2a, Adcy4, Yipf7, 1700110I01Rik, Kcnv2, Zranb2, Nae1, Slc2a4, Usp21, Ces4a,
Atp6v1e1, Dpt, Cog4, Anapc2, Mal, Mtnr1a, Emc4, Cpeb1, Ccl9, Mbd6, Rhox5, Ino80, Ddx20, Eif3m, Lypd1, Fryl, Ush1c, Foxo3, Uox, Vmn2r129, 2810404M03Rik, Stk31, Map1a, Arpc1a, A230072C01Rik,
Scx, 4733401D01Rik, Atp6v0e, Arnt2, Stk10, Gstt2, Lrfn4, Pard6g, Cyp4a14, Pgls, Vmn1r49, Srst, Galr2, Efemp2, Nabp2, Ptbp2, AA986695, Ms4a15, Tpst2, Fbxo8, Napa, 6030445D17Rik, 4930428O21Rik, 4930512B01Rik, Glrx,
Cyba, Ednrb, Ube2w, 9230110I02Rik, Slc9a1, Ugt2b34, Elovl5, Mesp2, Gm15958, Mutyh, Tm4sf20, Abhd3, Nol3, Dhodh, Slc48a1, Krtap12-1, Synrg, Popdc3, Soat2, Snx3, Arhgdib, Rras2, 4833419A21Rik, Pabpc5, Map2k1,
Pdf, Ddx41, AW556556, Smpdl3b, Cct8, Rhog, Tex22, Aprt, Tmc6, Alpk3
